RMC-6236_HEC-1-A
Homo sapiens, Harmonizome dataset Tahoe Therapeutics Tahoe 100M Perturbation Atlas

RMC-6236 perturbation in HEC-1-A cell line (Tahoe Therapeutics)

Set type: drug perturbation
Association: gene-drug perturbation associations by differential expression of gene following drug perturbation
Measurement: gene expression by RNA-seq

Increased expression (100):
HSP90AA1, FTH1, EEF2, ALCAM, MYH9, ZBTB20, IGFBP3, HSP90AB1, FLNA, HIVEP2, PPP1R15A, B2M, RPS2, RPL12, RACK1, PCSK5, MACROD2, MYOF, RHEX, RPS8, GOLGB1, SET, MACC1, SRRM2, RPS12,
OXR1, RBMS3, NCEH1, ATXN1, BBS9, SPTAN1, ANXA1, LOC102724023, PCBP2, NPM1, RPL23, RPS6, EIF1, ENO1, RPS3, TJP1, PRELID2, NEDD4L, LAMB3, KRT7, ZSWIM6, RPL9, DSPP, RPL35A, RPS17,
SVIL, ZFP36L1, PTPRK, ABTB2, CRIM1, ZNF608, TPI1, RPL26, AHNAK2, SPTBN1, RPL11, BICC1, THSD7A, RNF213, LDHA, MYL6, SKAP2, HSPA8, SFTPA2, PCLO, RPS4X, HNRNPA1, APLP2, FTL, AEBP2,
RUNX1, RPL31, RPL37A, CLDN4, SQSTM1, RPL3, EZR, YBX1, UACA, RPS27A, APOL1, DNAJC5, PMEPA1, MBNL1, RPL5, ZNF638, ACTG1, TRIM2, NAALADL2, BRD2, SYNE2, ITGB6, ITGAV, RAD51B, DSG2

Decreased expression (100):
- DCBLD2 (discoidin, CUB and LCCL domain containing 2)
- HSPA5 (heat shock protein family A (Hsp70) member 5)
- SIPA1L3 (signal induced proliferation associated 1 like 3)
- DLC1 (DLC1 Rho GTPase activating protein)
- UBE2E2 (ubiquitin conjugating enzyme E2 E2)
- ANKRD10 (ankyrin repeat domain 10)
- LIMCH1 (LIM and calponin homology domains 1)
- NF1 (neurofibromin 1)
- BICD1 (BICD cargo adaptor 1)
- SBF2 (SET binding factor 2)
- ITGA3 (integrin subunit alpha 3)
- TNFRSF10B (TNF receptor superfamily member 10b)
- GAPDH (glyceraldehyde-3-phosphate dehydrogenase)
- MINDY2 (MINDY lysine 48 deubiquitinase 2)
- WDR45B (WD repeat domain 45B)
- ERO1A (endoplasmic reticulum oxidoreductase 1 alpha)
- PTK2 (protein tyrosine kinase 2)
- DLG1 (discs large MAGUK scaffold protein 1)
- NPEPPS (aminopeptidase puromycin sensitive)
- RNF145 (ring finger protein 145)
- SMURF2 (SMAD specific E3 ubiquitin protein ligase 2)
- NFAT5 (nuclear factor of activated T cells 5)
- BIRC6 (baculoviral IAP repeat containing 6)
- ASPH (aspartate beta-hydroxylase)
- HMGA2 (high mobility group AT-hook 2)
- CLINT1 (clathrin interactor 1)
- NDRG1 (N-myc downstream regulated 1)
- CCND1 (cyclin D1)
- NUFIP2 (nuclear FMR1 interacting protein 2)
- TXNRD1 (thioredoxin reductase 1)
- TM9SF3 (transmembrane 9 superfamily member 3)
- UPP1 (uridine phosphorylase 1)
- TUBB (tubulin beta class I)
- MAP4 (microtubule associated protein 4)
- GARS1 (glycyl-tRNA synthetase 1)
- MARCHF6 (membrane associated ring-CH-type finger 6)
- TPD52 (tumor protein D52)
- SLC25A36 (solute carrier family 25 member 36)
- ZNF292 (zinc finger protein 292)
- CDCP1 (CUB domain containing protein 1)
- ZFAND3 (zinc finger AN1-type containing 3)
- SFXN1 (sideroflexin 1)
- RASA3 (RAS p21 protein activator 3)
- HSP90B1 (heat shock protein 90 beta family member 1)
- SETD5 (SET domain containing 5)
- TCERG1 (transcription elongation regulator 1)
- U2SURP (U2 snRNP associated SURP domain containing)
- FLNB (filamin B)
- MKLN1 (muskelin 1)
- DOCK4 (dedicator of cytokinesis 4)
- TBL1XR1 (TBL1X/Y related 1)
- SCD (stearoyl-CoA desaturase)
- TJP2 (tight junction protein 2)
- PPP2R2A (protein phosphatase 2 regulatory subunit Balpha)
- IARS1 (isoleucyl-tRNA synthetase 1)
- PTBP2 (polypyrimidine tract binding protein 2)
- FNBP1L (formin binding protein 1 like)
- USP3 (ubiquitin specific peptidase 3)
- ZMYM2 (zinc finger MYM-type containing 2)
- PGK1 (phosphoglycerate kinase 1)
- ARHGAP26 (Rho GTPase activating protein 26)
- WAC (WW domain containing adaptor with coiled-coil)
- PAN3 (poly(A) specific ribonuclease subunit PAN3)
- NCOR1 (nuclear receptor corepressor 1)
- ATP13A3 (ATPase 13A3)
- HMGA1 (high mobility group AT-hook 1)
- PPP2CA (protein phosphatase 2 catalytic subunit alpha)
- RLF (RLF zinc finger)
- KMT2E (lysine methyltransferase 2E (inactive))
- KPNB1 (karyopherin subunit beta 1)
- RAB7A (RAB7A, member RAS oncogene family)
- RAB1A (RAB1A, member RAS oncogene family)
- VEZT (vezatin, adherens junctions transmembrane protein)
- NOP58 (NOP58 ribonucleoprotein)
- RTN4 (reticulon 4)
- PDS5B (PDS5 cohesin associated factor B)
- MAP4K5 (mitogen-activated protein kinase kinase kinase kinase 5)
- PTPN12 (protein tyrosine phosphatase non-receptor type 12)
- ACACA (acetyl-CoA carboxylase alpha)
- ANLN (anillin, actin binding protein)
- UBE2K (ubiquitin conjugating enzyme E2 K)
- FRAS1 (Fraser extracellular matrix complex subunit 1)
- BTBD7 (BTB domain containing 7)
- ADAM10 (ADAM metallopeptidase domain 10)
- MIS18BP1 (MIS18 binding protein 1)
- GFPT1 (glutamine--fructose-6-phosphate transaminase 1)
- SPRED2 (sprouty related EVH1 domain containing 2)
- ATG7 (autophagy related 7)
- TEX10 (testis expressed 10)
- TUBA1B (tubulin alpha 1b)
- FOXJ3 (forkhead box J3)
- FBXL2 (F-box and leucine rich repeat protein 2)
- ANKRD11 (ankyrin repeat domain 11)
- EGR1 (early growth response 1)
- KDM3A (lysine demethylase 3A)
- ITGB1 (integrin subunit beta 1)
- BRWD1 (bromodomain and WD repeat domain containing 1)
- USP24 (ubiquitin specific peptidase 24)
- BRIP1 (BRCA1 interacting DNA helicase 1)
- GNL3 (G protein nucleolar 3)
